PIP5KL1
Homo sapiens, Harmonizome dataset CM4AI KOLF21J CRISPRi Gene Perturbation Atlas

phosphatidylinositol-4-phosphate 5-kinase-like 1. PIP5KL1 is a phosphoinositide kinase-like protein that lacks intrinsic lipid kinase activity but associates with type I PIPKs (see PIP5K1A; MIM 603275) and may play a role in localization of PIPK activity (Chang et al., 2004 [PubMed 14701839]).[supplied by OMIM, Jun 2009] (NCBI Entrez Gene Database, 138429)

Set type: gene perturbation
Association: gene-gene perturbation associations by differential expression of gene A following perturbation of gene B
Measurement: gene expression by RNA-seq

Increased expression (248):
TPBGL, OR2AG1, ZNF560, KCNJ1, PAX2, ASB14, NUGGC, MYOM3, SLC5A11, TRPV6, ADAMTSL5, ABCG5, VSTM2B, UMOD, SIX2, LAPTM5, RNF17, CD5, SLC6A7, AKR7L, MS4A4E, GPR52, MGAM2, PDYN, RRAD,
GNAT3, MS4A15, SCIN, DHRS2, NRSN1, MEIG1, RBP4, R3HDML, CD33, CD38, WNK4, DCST1, IRX1, PRSS21, UPP2, MS4A14, SLC28A3, TTLL2, OCSTAMP, CCDC38, GMNC, NAA11, FAM216B, DRICH1, C2orf78,
LOC105378220, MS4A12, PDILT, CIMIP4, H3-5, GIPC3, SFTPA2, ALDOB, TAS2R60, DPY19L4, VN1R2, FMO3, FMO2, PLCZ1, CYP2C8, CCN3, LORICRIN, FAM240A, CIMAP1D, PNMA8C, RHEX, SMIM31, EZHIP, CLEC20A, STPG3,
H2AC1, GARIN1A, RTL9, C1QTNF9B, USP49, CXCL16, PTP4A1, MAG, VSX2, AMBP, IRF8, CLDN5, TUBA3E, LRTM3, OAS3, NKX2-6, ZIC4, TACSTD2, SAG, ARMCX5-GPRASP2, GATA2, GATA6, TMEM119, PLEK2, PTH,
TACR2, PIWIL3, KCNT1, CFAP45, PCDHA8, NLRP6, SLC25A52, MRGPRE, MRLN, EDN3, HIGD2B, CERS3, GCOM1, VAV1, CLEC9A, BPIFB1, MOG, BRD4, FBXO39, SERPINB3, ABLIM3, LGALS14, OR13G1, PCDHGB2, CDHR5,
CDH26, CSF2RB, ZC3H12D, TBC1D10C, IL11, TEKT5, DHH, PDZRN4, FBXO47, EGR3, C20orf144, MESP1, BEAN1, LMOD2, C2CD4B, PRM1, ADAM8, CALHM3, SLC52A1, TMED6, PAGE4, HUS1B, GABRR3, C22orf42, KLK4,
CHRDL2, CYP3A43, THEM5, EIF4E1B, FCER1G, SRD5A2, OTOGL, LAMP3, CHAD, FGF16, TGM4, SLX1B, CFP, MYOZ2, OR4M2, CLNK, CDCP2, AZU1, TMEM215, TAS2R46, CHST5, PADI1, PATE1, TMEM160, MARCO,
KCNA7, PYHIN1, CALML5, GNG8, IL37, BCL2L15, HS3ST6, KCNA2, ANKRD33, C9orf57, PIK3C2G, STMND1, SUN3, CCDC51, STX5, SLC5A4, EDIL3, LTF, PAH, LIME1, RCN1, MICAL3, SLC19A2, PCNX3, GFM2,
KCNQ5, CACNA2D2, KSR1, UNK, DERA, ZFP69B, SPOPL, AIG1, BOD1, BCLAF3, NR1I2, GSTM2, PATL1, ELF4, VEGFD, INPP5K, ATXN1, MYBL1, MTAP, TAC4, IFT70A, SLC49A3, OR1F1, ETV7, SMARCAL1,
SLC39A14, HAGHL, CALML4, EBP, SLC4A8, HCFC1, BRI3BP, CTNND2, MAP3K3, TRMT2A, TM2D1, GPR63, TMEM168, TRPS1, CCDC68, GCDH, FRAS1, BNIP1, MAPK8IP3, WASHC4, KCNB1, SPC24, ALG2

Decreased expression (127):
CIROZ, RASA4B, ORAI1, TNFSF13, IGFL4, B3GALT4, ZNF615, EHBP1L1, SLC44A4, NCCRP1, CHRNB2, GPR179, TMEM213, GRIK2, C10orf90, HYAL3, DPEP1, ADRB2, KIF1C-AS1, SPACA9, LOC112694756, SLC2A7, HADH, SCIMP, SLC22A25,
CCDC17, PTPRU, NDRG2, PDE6C, GRHL3, SLC5A7, SLC5A6, KCNH6, ARHGAP40, ZNHIT6, DNAH10, CDC20B, DRD3, SVOP, C6orf163, TMPRSS6, ATP7A, PCDH12, NCLN, USP54, MBTD1, DNAJB4, MED15, HNMT, IFI16,
SMIM13, RBSN, NAV1, CDK8, DPY19L1, TIFA, ZNF280C, JUNB, CILP2, ZNF212, TIMP4, NLGN3, POC5, ALX3, TEPSIN, EIF4G1, LTBR, MSS51, MAPK9, CDC42EP5, KIF5B, DYSF, AFG3L2, TRIM24, UQCC4,
DNAJA4, MEX3D, DERL2, STAC3, PBX4, GLRA1, UBB, RAB2B, NPIPB6, DNAI2, SLC7A8, RFX3, USP25, CCDC80, XAB2, MPC1, KATNA1, FERRY3, PECR, CISD3, PPFIBP2, PUS10, SOS2, AGO2, TAB2,
BCAT2, RPL37, NOP53, KLF16, TTLL6, ZNF567, ZNF225, LNX1, CCDC69, MTHFR, ZNF658, NRG1, UQCC3, CENATAC, ARPIN, MYBL2, CDCA5, ATP11B, STX19, ZNF664, SMPDL3B, AGBL5, GARRE1, DCBLD2, RPS28,
LRP12, UTP14A
